Organism: Homo sapiens
Source: Harmonizome dataset LINCS L1000 CMAP CRISPR Knockout Consensus Signatures
Set type: gene perturbation
Association: gene-gene associations by differential expression of gene A following perturbation of gene B
Measurement: gene expression by L1000 assay

Increased expression (250):
OLFM1, SYNM, PROM1, PTPRN2, FCGBP, ITM2A, LGALS1, TFF3, ACTG2, CFD, IKBKE, CXCL8, NES, RARRES1, MYH11, TFPI, OLFM4, LGALS13, MDFIC, NTS, ATP1A2, CXCL5, TCN1, PKIA, PTCH1,
C7, TFF1, TPBG, DMD, FOXF1, MATN2, KIF20A, TNC, SUB1, SPRY2, POSTN, TFDP1, MGP, KRT19, FABP4, PUF60, KCNJ16, LYZ, LRP4, CDCA4, PIK3C2B, ABCG2, SLC4A4, PIR, CXCL6,
SDC2, PLAT, SLC24A3, TIMM22, MCAM, TMEM100, ASCL1, AGR2, CD302, ARHGEF40, PPARG, TIMP4, SRGN, KIF14, HS3ST1, POLE2, MYLK, EDN3, MMP12, HOXC6, HEY1, MAGEA3, MSANTD2, CNR1, LCP1,
NR2F1, RELN, TOB1, ELANE, IMPA1, DEFA5, CEACAM5, CYC1, GAS1, DLGAP5, KDM5D, SMC2, PBX1, GOLGA8A, SCD5, KRT13, NUP85, NRCAM, S100P, NBEA, C8orf33, RPS4Y1, NR2F2, CPQ, GABRP,
SPARCL1, NFIB, TCIM, PDZK1, SDHD, PRDX2, PLPBP, HS2ST1, SPA17, NAP1L2, KCNJ2, THSD7A, ACTA2, MPO, YWHAB, CXCL12, PTDSS1, ACKR3, MRPS28, SNAP25, B3GALNT1, MEX3C, ATP1B2, HMGB1, NFASC,
VPS28, GCLM, HMGB2, SLC35G2, NHERF1, EDNRB, CHGB, ANP32E, SCRG1, FHL1, SFRP1, RHOBTB3, PDE4D, CLCA4, NLGN4X, S100B, BEX1, MAP2K6, CDKN2C, LARS1, NUDT21, GPM6A, LRRN3, SLC22A4, ELOVL2,
PPP1R2, PMP2, KRT20, WFDC1, ALDH1A1, NETO2, ADGRL2, TAF9B, NRXN1, MAPK10, TMEM47, PSMD11, CLCA1, NPTX2, SUCLG2, AGO2, GAD1, DUOX2, PTTG1, RBBP4, NIPSNAP2, HIP1, RPA3, MS4A3, DOK5,
FABP5, PEG3, TMEM255A, PRKD3, NBN, PDIA4, LMAN1, PLCE1, MRPS16, IL17RB, PCLAF, COL3A1, RAPGEF5, DKK1, MCF2L, ASPH, LEPR, SHCBP1, CEP55, TRIP13, NR3C2, MAMLD1, CDKN1B, OIP5, MPDZ,
VIM, SALL2, PNMA1, VWF, TXN, KIF15, ANXA1, DUSP11, CXCL1, PRIM1, EFEMP1, FGFR1, SPRY1, MAB21L2, FANCI, VPS13A, THAP11, IL33, XPO7, PGAP1, ANP32B, NFATC3, CALCA, PDE8B, CAPN6,
KANSL2, SLC25A37, SPC25, SAP30, FOXE1, DCHS1, CHRDL1, ARL6IP1, RNASE2, TDP1, DEPDC1, CSPG5, PRKDC, EML4, NOVA1, COL21A1, TESC, KIF23, GTSE1, RET, SRI, SRPX, BUB1, SLC35A5, GINS2

Decreased expression (248):
CFB, DNAJA3, IFI6, AMDHD2, IFI27, SIRT3, AZGP1, ISG15, MX1, GPNMB, IRF7, RNF167, KRT14, JCHAIN, IFIH1, NVL, IFIT1, KLK5, TNFRSF12A, XIC, LRRC15, CXCL13, CXCL10, UBE2L6, KRT6A,
ARG1, KRT16, ACP5, PRSS8, EIF5A, STAT1, CTNND1, H2AC6, HERC6, H2BC5, CXCL11, OAS3, RSAD2, CDKN1A, SLPI, CLCA2, PACSIN2, TACSTD2, RHOD, SFN, SP110, IFI44L, IFI44, USP18, PDZK1IP1,
DEFB1, DSP, H1-2, SEMA3C, ECM1, PICALM, TYMP, FIS1, PGGHG, CD74, SERPINB2, IFIT3, TPP1, MX2, MZB1, GADD45A, H2BC12, CHST15, KRT6B, TUBB2A, PHLDA2, RHOB, IFI35, RAB38, GPX1,
POLR2D, MCOLN1, DAPK3, GBP1, GMPR, TRIM22, RALB, GUCY1A1, DHCR24, HERC5, GSTP1, SLC7A8, CD55, MYH10, PMEPA1, CD9, SPRR1B, TMEM45A, MAFB, TDO2, CD151, PERP, LAMB3, CLN3, SFTPA2,
SAMD9, POLDIP2, C2, PSAP, TUFT1, GJA1, HSPA6, LGALS2, RELB, OAS1, HMOX1, ATF3, NPY, CPB1, FOSL2, TAX1BP3, ZNF91, EXT1, IGLL1, GLS, IFI30, OPTN, FKBP11, APOL1, SCEL,
S100A14, JUP, BIK, XAF1, SAT1, ZNF395, PTK2B, ATP6V1F, DOHH, ATP6V1E1, ULK1, PEA15, DEPP1, GRN, LY96, GPRC5A, PI3, GAB2, TNFSF10, SFTPB, LAMC2, RTP4, STK38, PSMF1, BTK,
IVNS1ABP, CASP10, PARP12, SH3TC1, FSTL3, P4HA2, CCN5, ZBED2, EGFL6, EXOSC4, AIM2, IRF1, THBS3, HPS4, PEG10, HSPA2, BTG2, SARS1, H2BC21, LYPD1, DUSP14, DAPK1, OAS2, TP53I3, PPP1R15A,
PLAAT4, THY1, MPP1, TMPRSS2, AEBP1, COQ8A, CALML5, CDC34, KLK1, PAEP, MPHOSPH8, TM7SF2, SPRR2B, IFITM3, NAGK, PLK2, DNAJB2, PRSS23, S100A7, DEGS1, S100A2, MED15, DSG1, MICALL1, SRCAP,
MME, PSMB9, CCN3, PLEKHO1, SDC1, WDR45, IDO1, UBA7, MAD1L1, NUPR1, BCL2L1, DSC1, PBXIP1, LST1, FGG, TAPBP, LSP1, ANXA4, TPSAB1, DPP4, HPSE, CCL20, IFITM1, MVP, SH3GLB2,
ALB, CRCT1, FRMD4B, NCF1C, PIEZO1, ALDH8A1, PLXNB2, RIGI, DNAJB1, RBCK1, INO80B, CHPF, RAB17, DUSP1, DDA1, HLA-DRB1, PPL, GP1BB, PYGB, HDLBP, PTP4A1, WARS1, CLCN7

Set: SHTN1
shootin 1 (NCBI Entrez Gene Database, 57698)
Link: https://ncbi.nlm.nih.gov/gene/57698
